Set: BRD-K33551950_R2146_VCAP_6.0_h_10.0_um
Species: Homo sapiens
Database: Harmonizome dataset LINCS L1000 CMAP Signatures of Differentially Expressed Genes for Small Molecules
Set type: small molecule perturbation
Association: gene-small molecule associations by differential expression of gene following small molecule perturbation
Measurement: gene expression by L1000 assay

Increased expression (96):
- 1060P11.3
- AARS1 (alanyl-tRNA synthetase 1)
- ABHD4 (abhydrolase domain containing 4, N-acyl phospholipase B)
- AKAP9 (A-kinase anchoring protein 9)
- AKR1B10 (aldo-keto reductase family 1 member B10)
- AKR1C1 (aldo-keto reductase family 1 member C1)
- AKR1C2 (aldo-keto reductase family 1 member C2)
- AKR1C3 (aldo-keto reductase family 1 member C3)
- ANKRD12 (ankyrin repeat domain 12)
- ANXA1 (annexin A1)
- ANXA2 (annexin A2)
- ARHGEF2 (Rho/Rac guanine nucleotide exchange factor 2)
- ASNS (asparagine synthetase (glutamine-hydrolyzing))
- ATF3 (activating transcription factor 3)
- ATF4 (activating transcription factor 4)
- ATP1B1 (ATPase Na+/K+ transporting subunit beta 1)
- BAG3 (BAG cochaperone 3)
- BAMBI (BMP and activin membrane bound inhibitor)
- CACYBP (calcyclin binding protein)
- CBR1 (carbonyl reductase 1)
- CBS (cystathionine beta-synthase)
- CD55 (CD55 molecule (Cromer blood group))
- CDKN1A (cyclin dependent kinase inhibitor 1A)
- CEMIP2 (cell migration inducing hyaluronidase 2)
- CHMP1B (charged multivesicular body protein 1B)
- CHORDC1 (cysteine and histidine rich domain containing 1)
- CLIC4 (CLIC family member 4)
- DAB2 (DAB adaptor protein 2)
- DDIT3 (DNA damage inducible transcript 3)
- DNAJB1 (DnaJ heat shock protein family (Hsp40) member B1)
- DNAJB4 (DnaJ heat shock protein family (Hsp40) member B4)
- DNAJB9 (DnaJ heat shock protein family (Hsp40) member B9)
- DSG2 (desmoglein 2)
- DSP (desmoplakin)
- EIF4EBP1 (eukaryotic translation initiation factor 4E binding protein 1)
- EPRS1 (glutamyl-prolyl-tRNA synthetase 1)
- FGG (fibrinogen gamma chain)
- GCLC (glutamate-cysteine ligase catalytic subunit)
- GCLM (glutamate-cysteine ligase modifier subunit)
- GRB10 (growth factor receptor bound protein 10)
- HBP1 (HMG-box transcription factor 1)
- HERPUD1 (homocysteine inducible ER protein with ubiquitin like domain 1)
- HMOX1 (heme oxygenase 1)
- HNRNPD (heterogeneous nuclear ribonucleoprotein D)
- HSP90AA1 (heat shock protein 90 alpha family class A member 1)
- HSP90AB1 (heat shock protein 90 alpha family class B member 1)
- HSP90B1 (heat shock protein 90 beta family member 1)
- HSPA13 (heat shock protein family A (Hsp70) member 13)
- HSPA5 (heat shock protein family A (Hsp70) member 5)
- HSPA6 (heat shock protein family A (Hsp70) member 6)
- HSPA8 (heat shock protein family A (Hsp70) member 8)
- HSPE1 (heat shock protein family E (Hsp10) member 1)
- HSPH1 (heat shock protein family H (Hsp110) member 1)
- HTATIP2 (HIV-1 Tat interactive protein 2)
- IARS1 (isoleucyl-tRNA synthetase 1)
- IFRD1 (interferon related developmental regulator 1)
- IGKC (immunoglobulin kappa constant)
- IGKV1-5 (immunoglobulin kappa variable 1-5)
- IGKV4-1 (immunoglobulin kappa variable 4-1)
- IGL (immunoglobulin lambda locus)
- JMJD6 (jumonji domain containing 6, arginine demethylase and lysine hydroxylase)
- MAP7 (microtubule associated protein 7)
- ME1 (malic enzyme 1)
- MTHFD2 (methylenetetrahydrofolate dehydrogenase (NADP+ dependent) 2, methenyltetrahydrofolate cyclohydrolase)
- NEAT1 (nuclear paraspeckle assembly transcript 1)
- NQO1 (NAD(P)H quinone dehydrogenase 1)
- NRIP1 (nuclear receptor interacting protein 1)
- NUPR1 (nuclear protein 1, transcriptional regulator)
- ODC1 (ornithine decarboxylase 1)
- P4HA2 (prolyl 4-hydroxylase subunit alpha 2)
- PCK2 (phosphoenolpyruvate carboxykinase 2, mitochondrial)
- PDIA6 (protein disulfide isomerase family A member 6)
- PERP (p53 apoptosis effector related to PMP22)
- PKD1P1 (polycystin 1, transient receptor potential channel interacting pseudogene 1)
- PRDX1 (peroxiredoxin 1)
- PSAT1 (phosphoserine aminotransferase 1)
- RIOK3 (RIO kinase 3)
- SCD (stearoyl-CoA desaturase)
- SERPINH1 (serpin family H member 1)
- SLC35B1 (solute carrier family 35 member B1)
- SLC38A1 (solute carrier family 38 member 1)
- SLC3A2 (solute carrier family 3 member 2)
- SLC7A11 (solute carrier family 7 member 11)
- SLC7A5 (solute carrier family 7 member 5)
- SPATS2L (spermatogenesis associated serine rich 2 like)
- STK26 (serine/threonine kinase 26)
- TARS1 (threonyl-tRNA synthetase 1)
- TGIF1 (TGFB induced factor homeobox 1)
- TMEM97 (transmembrane protein 97)
- TPBG (trophoblast glycoprotein)
- TXNRD1 (thioredoxin reductase 1)
- UGDH (UDP-glucose 6-dehydrogenase)
- WARS1 (tryptophanyl-tRNA synthetase 1)
- WSB1 (WD repeat and SOCS box containing 1)
- XBP1 (X-box binding protein 1)
- YARS1 (tyrosyl-tRNA synthetase 1)

Decreased expression (28):
- ADGRF5 (adhesion G protein-coupled receptor F5)
- B3GNT1
- CCDC85B (coiled-coil domain containing 85B)
- CCND1 (cyclin D1)
- CHRDL1 (chordin like 1)
- CKB (creatine kinase B)
- CRIP2 (cysteine rich protein 2)
- CRYBG1 (crystallin beta-gamma domain containing 1)
- DGLUCY (D-glutamate cyclase)
- FBLN1 (fibulin 1)
- FEN1 (flap structure-specific endonuclease 1)
- HOXA10 (homeobox A10)
- IGF1 (insulin like growth factor 1)
- LRRC17 (leucine rich repeat containing 17)
- MTA1 (metastasis associated 1)
- MYH11 (myosin heavy chain 11)
- PLAT (plasminogen activator, tissue type)
- PPIF (peptidylprolyl isomerase F)
- PRKCD (protein kinase C delta)
- PRR7 (proline rich 7, synaptic)
- PTGDS (prostaglandin D2 synthase)
- RAP1GAP (RAP1 GTPase activating protein)
- RARRES1 (retinoic acid receptor responder 1)
- RBP1 (retinol binding protein 1)
- RFC3 (replication factor C subunit 3)
- SPDEF (SAM pointed domain containing ETS transcription factor)
- TKTL1 (transketolase like 1)
- TMEM109 (transmembrane protein 109)
